# CB-73-HZ47_0.1uM

Organism: Homo sapiens
Source: Harmonizome dataset NIBR DRUG-seq U2OS MoA Box Gene Expression Profiles
Set type: drug perturbation
Association: gene-drug perturbation associations by differential expression of gene following drug perturbation
Measurement: gene expression by RNA-seq

Dose=0.1uM, Morpholine-4-carboxylic acid {1-[(benzyloxymethyl-cyano-methyl)-carbamoyl]-3,3-dimethyl-butyl}-amide, Cathepsin S Inhibitors targeting CTSS (Novartis, 11058796)

Increased expression (6):
RPS28, C19orf33, GNAS, TRAPPC2L, MYL2, MZT2A

Decreased expression (3):
EPB41L2, ZMIZ1, PWP1

Link: https://pubchem.ncbi.nlm.nih.gov/compound/11058796
